Set: CPC001 HA1E 6H-wr 216174-10.0
Species: Homo sapiens
Database: Enrichr library LINCS L1000 Chem Pert
Set type: genes differentially expressed after treatment with a drug or compound
Resource: https://clue.io/

Up-regulated or higher (167):
LSM14A, C5, MELK, APOO, CASP6, CALM3, TAF4, PLK1, HNF4G, NREP, TRIM13, CDC25B, ATG4B, VWA7, DERA, HDGFL3, GPR22, FOXC2, ADAMTS7, HSD17B11, CPD, ESR1, CEP76, HDAC6, RFC2,
AKAP8L, RAB11FIP2, AURKA, COQ8A, HSP90B1, PLCB3, CAPG, SYNGR3, EIF1AX, UBE3B, ALDH3A1, CNTN1, FAIM, C11orf71, CELF3, CPNE6, C2orf42, FAM107A, AMZ2, NOC2L, CDV3, DICER1, C2CD5, CALY, DPM2,
CA4, ARL6IP1, FOXO1, ISOC1, CDH3, PLCE1, CCL25, TBC1D9, ASRGL1, MPC2, ALDOC, TMEM97, ABCA1, AP2S1, HSPH1, CYP2J2, ABCC2, GYS1, EPOR, PRC1, PNMA2, HIGD2A, PHKB, GK2, CALU,
RPAP1, CD3G, CDC45, AKAP9, BAG4, KIF5C, PTMA, BHLHE40, REG1CP, ZNF586, ANKRD12, FBXL12, DTNB, AKAP13, CDHR1, UBE2C, ADCYAP1, RUVBL1, AMACR, GALNT11, DDX3X, INVS, SMYD3, NQO2, MNAT1,
NCR3, CDC42, CD4, PODNL1, DDX31, EDA, IGFBP1, JPT2, PPP1CC, ANP32A, GNL2, ERLIN1, FN1, ACO2, PTK2B, NPRL2, CYLD, ADAM10, PPP1R9A, CD81, RNF34, CTF1, TCL6, ARL4D, CAPN10,
HAUS5, BSPRY, CRYGC, CD40, E2F2, ADCY2, HGD, HIGD1B, CLN3, POLD4, ARSD, EED, CPOX, IGSF9B, HEMK1, NUSAP1, MAP2K2, ACTG1, DYNC2LI1, RHOV, TBC1D1, CTSE, ADH5, ENDOU, EP300,
NPAT, NUP62, PKP3, C11ORF48, PHGDH, CEP72, RITA1, AQP1, NOX4, CRYGB, MAP4K5, IGHM, F11R, ATP6V1C1, HOXB8, CFH, FNBP1

Down-regulated or lower (77):
ABCC3 ACAA2 ACRV1 ADO AFM AGER AHNAK AIMP2 AKAP1 AKTIP ARHGAP15 ATF4 ATOX1 BBIP1 BBS4 BCAR3 BLNK BLOC1S1 CD1E CD82 CIB2 CLSTN1 CNIH1 COLGALT2 COPB2
COPZ1 CPNE6 CTAG2 CYB5R2 DAXX DKK3 DNASE1L1 DNPH1 DOCK6 EGFR EPB41L1 EYA2 FDFT1 GM2A GNAI3 HBS1L HEBP1 HESX1 HIC2 ID4 IL16 INHBA KIFBP KNOP1 LCK
LYRM1 NOS2 NOTCH2 NPHS2 NR3C1 NR3C2 NRIP3 NUP133 PCLAF PIK3R4 PLEKHH3 PRKCI PSMB10 PVR RPN1 RRN3 SEC63 SPDL1 STX1A TALDO1 TANC2 TEP1 TNFRSF25 TOX4 XBP1
ZNF821 ZNF83
